Organism: Homo sapiens
Source: CM4AI KOLF21J CRISPRi Gene Perturbation Atlas, Harmonizome

Up-regulated genes (195):
VSIG10L2, NR2F2, CA1, C1GALT1C1L, TAS1R1, ZNF239, EPHA5, C11orf87, ERFL, SERPINC1, AMIGO3, ZSWIM2, TNNI2, ANKRD44, STEAP3, FAIM2, PSD2, CIROP, IRX4, SIL1, TMEM132C, PTTG2, YIPF7, SLC22A24, SRD5A2,
PLAAT2, C1D, HPGDS, CACNA2D4, GNA15, CRX, CD160, PIP5KL1, MS4A15, KCNJ16, LORICRIN, EPCIP, CFAP107, COL19A1, IER2, CSTPP1, CCDC136, TAS2R46, LRRC52, FIBIN, TMPRSS7, TGM3, PCDHGB2, GJA10, ADAM29,
PF4V1, FGF22, USP28, LOC124909439, SLC10A6, ANKS4B, AKNAD1, TSGA10IP, TUBAL3, SAMD7, MESP1, ISL2, ASPHD1, LYZ, RTL5, ASB15, PCDHA8, GSG1L2, AOC1, STEAP4, CFB, CLEC2A, CALHM5, CYP2C18, GOLGA6B,
ASXL2, HCRTR2, EBLN1, FKTN, PRSS21, PCDHGA4, CHRDL2, GP2, ISM2, CST1, RGS8, TRIM60, SPDYC, LYZL6, ROBO4, IARS1, GREP1, DRD3, DNAH8, MYO1G, ZNF583, KRT86, GPBAR1, CAV1, ITSN2,
KIAA1549, LYPD5, CD3D, NDST4, TDO2, ASPNAT, HSD17B13, HYAL4, CALHM1, GLB1L3, FGF21, GCM1, CPAP, ACCS, TNFSF8, SLC35B2, GPAT2, FMO2, SHOX2, AMER2, DMRTC1B, MEGF9, RAB11FIP4, KISS1, WIZ,
MUC5B, WNT16, CPHXL, AQP7, ASB13, PCDHA7, WFDC11, SMYD1, SPMIP1, KCNK1, STX3, NXPH4, KCNA6, EMX2, B9D2, CACNA1S, NOS3, RUNDC3B, C2orf66, AWAT1, TMEM217, FADS6, C1orf232, MEOX1, CCL5,
MYMK, LURAP1L, UROC1, STAP1, LUZP4, WDR17, TAF9B, SPINK13, FIMP1, GDF7, ZC3H12D, OSTF1, PNOC, KCNG3, BHLHE40, SLC39A12, CLEC20A, FNDC7, PIGZ, CBLB, ADGRF3, SSR4, RBM27, OCEL1, GLT8D1,
NHERF4, CDKN2C, GAL3ST2, SIGLECL1, DMBX1, PTGS2, CIMIP3, FRMPD1, LRRC10B, SMARCD1, PCSK5, EIF3B, LHX2, RPE65, SPMIP2, PTH2, CES4A, CDH22, CD80, SQSTM1

Silenced gene: SIRT5
